Set: ACTN1
Organism: Homo sapiens
Source: Harmonizome dataset CM4AI KOLF21J CRISPRi Gene Perturbation Atlas
Set type: gene perturbation
Association: gene-gene perturbation associations by differential expression of gene A following perturbation of gene B
Measurement: gene expression by RNA-seq
actinin, alpha 1. Alpha actinins belong to the spectrin gene superfamily which represents a diverse group of cytoskeletal proteins, including the alpha and beta spectrins and dystrophins. Alpha actinin is an actin-binding protein with multiple roles in different cell types. In nonmuscle cells, the cytoskeletal isoform is found along microfilament bundles and adherens-type junctions, where it is involved in binding actin to the membrane. In contrast, skeletal, cardiac, and smooth muscle isoforms are localized to the Z-disc and analogous dense bodies, where they help anchor the myofibrillar actin filaments. This gene encodes a nonmuscle, cytoskeletal, alpha actinin isoform and maps to the same site as the structurally similar erythroid beta spectrin gene. Three transcript variants encoding different isoforms have been found for this gene. [provided by RefSeq, Jul 2008] (NCBI Entrez Gene Database, 87)

Increased expression (248):
TSGA13 FAM156B XCL1 MT1HL1 SSTR3 GPR26 GPR21 TRIM77 ADAMTSL5 CACNG1 LCN10 DSG3 UCP1 PCDHB8 TNNI1 DGAT2L6 SOX14 SOX18 DPEP2 PKD1L1 CASP5 NRAP VDR LCN15 CLEC5A
F2 GRP FAM181B NMUR1 SPAG8 FAM161B SOST SPINT4 IL17B IL17D CEACAM21 UBE2NL PRDM12 C8orf74 ADAT3 S100A1 NPIPA3 HBZ HBB CRYGA KRT78 ATOH8 TAS2R13 GPR179 AKR1C2
LINC02268 IQCF1 ASB5 HSPA6 SDR16C5 LTF BEST3 ABCB11 NPIPB8 GDF6 FGFBP1 PKD2L1 SPRR2E REELD1 MYMK IHO1 GARIN1A AJM1 CCN6 DERPC SELE PCDHGA9 MCHR2 IL1R1 CDKN2A
CCR8 PVRIG FPR1 SLC22A16 ACR NTRK1 XPNPEP2 ENPP7 LURAP1L SLC5A7 COLEC10 PTEN RS1 C1QTNF9 BARHL1 KLRF2 MC1R SH3TC1 SLC45A2 TLR9 IL6 CXCL11 PTP4A1 SLC26A1 OR52I2
CGB7 TH GP1BB A3GALT2 PTPN20 FNDC1 KCNK3 BRDT SHOX2 MORC1 SMIM10 CTSA OR14J1 PLGLB2 TECRL SCNN1B ECM1 KIF4B TCF21 MRLN CT55 NPFFR1 SLC6A12 NEDD1 LMOD3
TREH DRD5 CAGE1 NPBWR1 TRADD VWA3A GP2 CDC20B POF1B CHRNA6 RSPH10B2 KLHL6 KLF1 SEC14L3 DAPL1 CARNS1 FITM1 KCNA2 ST18 LHB KCNA5 LAMB3 CNR2 SDSL GOLGA8T
PDK4 TKTL1 OR52N4 AMDHD1 ANXA1 IFITM10 FOXS1 C17orf78 DMRTB1 TSPAN19 CCNO PSMA8 SLC6A20 LOC101929614 AQP10 MOS DEFB134 PATE2 QRFP MYLK2 CLCA1 FCAR OR51Q1 SYTL4 ANKRD2
ROS1 TRPM8 OR14A16 CDCP2 H4C12 SAXO5 ACY3 TPBG FGF8 RTF2 TAPT1 SOX7 PTDSS1 SLC41A3 KALRN AKAP3 RANBP2 ERCC6L ANKH CDIP1 ADD3 ALX1 SMCO2 B3GALT4 TEAD1
AKTIP CRTC2 HAO2 RFC5 SYNJ1 RHOJ NFIB ZDBF2 DDIT4 C2CD3 POT1 PAK1 TCP10L PCBD2 IL12RB2 WSB1 FAM89A BRI3BP EIF3H POLG SLC35F6 IPO4 TYW3 PANK4 SELENOS
SH3YL1 LRRC14 NDC80 TMEM79 TNFRSF13C CAB39 ERCC6L2 FBH1 PACSIN2 ZNF565 SLC35F4 CYP46A1 CIMAP1D SREBF1 LRCH1 SYCP2L INCENP VIRMA TCAP CTXN2 RPL22L1 PIK3R5 CYTL1

Decreased expression (127):
ARHGEF15, HAL, SPTLC3, GDF9, CLEC6A, FAM216B, MBOAT4, UBE2D3, NIM1K, OR56A3, ALOX15B, LYG2, RNF113A, FRMPD1, SERPINA10, PDE6A, PTCD3, GPR75, PRR22, PRR29, AADACL3, AKAP5, LKAAEAR1, ASCL5, CXCL16,
CDHR5, DYDC1, PEAR1, GRIN3B, PRSS38, KLK15, H4C1, EPOP, RBBP8NL, FAM240C, TMEM139, FAM209B, PNLIPRP2, FOXN4, FKBP6, NECTIN4, KCNF1, KCNRG, TIGD2, PHF23, DENND6B, KLKB1, TYW1, ANKRD63, ACTN1,
ZNF572, SLC35A5, NUP37, SEC22C, EID3, CLDN18, SLFNL1, GDF3, SF3B3, THAP12, LIMCH1, RASGRF1, EPHA3, TRO, TIPARP, DOK4, HYOU1, CNOT1, MAP3K2, ASB6, LINC02798, LTC4S, FOXN2, ADAMTS15, LHX6,
KIAA1217, EIF2AK2, CLSPN, SYTL2, NDUFAF2, ISG15, ZNF222, RUNDC3A, GNAT2, OSGEPL1, MAPKAP1, KCNH2, UGGT1, SPN, BRWD1, NDUFA13, EVL, CNRIP1, SLC5A3, TSN, PDLIM2, FAM193B, VCF1, CDK11A, CCDC85B,
TMEM223, KATNIP, CHMP7, FAM110D, ABCB1, KPNA7, PSIP1, GNRHR, PLA2G5, ELL3, IRAK1, RIN3, GNB4, ERMAP, OCEL1, FRAT2, CYB5R5, DGCR6L, PAQR8, CCNI, ZNF395, SUGP1, TOE1, SLC7A3, RAB18,
PKHD1, SBF1
